CPC019 MCF7 24H-BRD-K84450674-10.0
Homo sapiens, Enrichr library LINCS L1000 Chem Pert

Set type: genes differentially expressed after treatment with a drug or compound
Resource: https://clue.io/

Up-regulated or higher (159):
IL22RA1, IDUA, NR3C1, IGF1R, USP14, ARID4B, DDX31, NPR2, CARD10, APOE, CCDC144A, AASS, COPS7B, TDRD3, DPM2, FAM53B, C2CD5, KBTBD11, CRISP1, KLHL26, NPAS1, ADARB1, TAPBPL, GPD2, KDM4C,
FIS1, OPRPN, DSG2, SPICE1, KIF17, RNF34, CDC20, SNX6, PRKCI, ATP6V0E1, ITGA4, SNCA, ADA, NEU2, LSM14A, IKZF4, NPHP4, UGT8, CLU, KCNA2, KCNQ1DN, EIF5B, TCP11L1, AKR1C2, BNIP3,
MFSD1, DPT, CFH, ADCYAP1, TM4SF1, BRD3OS, NOX1, ADH5, IMPG1, AGRN, ANXA2P1, ATP2B3, DTNA, GTPBP8, PRR14, B9D2, NUSAP1, ATP2B1, ATXN2L, NPTN, MVB12B, NR0B2, ARHGAP22, ZNF473, RTN3,
PIGF, PTK2B, DNMT3L, ALOX5AP, ALPG, IDH2, AKR1C3, CEP68, TADA3, PMM2, AVEN, MARS1, ATP5MJ, GFAP, CCNA2, SYTL2, NRF1, KCNAB1, FOXM1, CCL17, ADAR, GALR2, TRIM2, GHR, TBC1D1,
SIGLEC8, DTX2, DLEC1, COPZ1, ECHDC2, CORO1A, DKK3, HAX1, COTL1, GNAT1, CPD, ARHGAP12, CAPRIN1, DICER1, CLEC11A, EI24, INVS, ITGA2B, COL4A3, KCNK5, IFT122, PKP3, MIA2, TSKU, PLS1,
ALDH1L1, HSP90B1, COPZ2, ZNF768, ITPR1, EDEM3, ATP6V0A1, DRD1, ENSA, CACYBP, DYNC1LI2, ARHGAP19, IFNGR1, CBLL1, IL17RC, RADX, COLGALT2, NR0B1, XIST, ACAA2, ULK2, ANGPT2, CTSE, GAPDH, FERMT2,
RABL6, ID4, ZNF132, H2BC21, IL12A, HAVCR1, ATP1B1, DBP, FBXO24

Down-regulated or lower (95):
ABHD2, ABHD5, ADAM3A, ADAM5, ADGRE3, ALAD, ALOX12, AMD1, AMH, ANKRD2, ANKRD36BP2, ANTXR1, ANXA2, ANXA3, ANXA5, APP, ARHGDIB, ARIH2, ARL1, ARMC9, ARRB2, ASGR2, ASIC3, ATAD3A, ATP6V1D,
ATP8B4, BAD, BECN1, BEND5, C7, C8orf44, CAPRIN2, CCDC81, CCNC, CD7, CDK17, CETN3, CHI3L1, CNGB1, CNOT4, CNTLN, COA1, COBLL1, COMMD10, CTNND1, CTTN, CYP3A43, DAXX, DCAKD, DDX19A,
DEGS1, DUSP4, EED, EIF4EBP1, ELF5, EML3, FAM149A, FBN1, FBXO28, FERMT2, FKBP4, FOLH1, FUT2, GABRG2, GAS7, GFRA2, GHITM, GIP, GMIP, GNPDA1, GRK3, GUCY1A2, H2AC6, HAMP, HCG4,
HMGN2, IARS2, IL1B, JMJD6, KHDC4, KIFBP, MOG, MRPL19, MYCBP, P2RY13, PAIP1, PPP1R13B, PTPN21, RPS6, SACK1E, SATB1, TGFBR2, TIMM17B, TOR1A, ZC2HC1C
